# Infigratinib_CHP-212

Organism: Homo sapiens
Source: Harmonizome dataset Tahoe Therapeutics Tahoe 100M Perturbation Atlas
Set type: drug perturbation
Association: gene-drug perturbation associations by differential expression of gene following drug perturbation
Measurement: gene expression by RNA-seq

Infigratinib perturbation in CHP-212 cell line (Tahoe Therapeutics)

Increased expression (100):
VCL NRG1 LSAMP NALF1 HSP90AA1 EXT1 ZSWIM6 FMN1 PTPRD TLE4 THSD4 PRKCA HSP90B1 HSP90AB1 LRFN5 BCAS3 LINGO2 SLIT2 TIMP3 ANTXR1 MCL1 VMP1 ZBTB20 ZNF804A RBMS3
TPM1 CPED1 BPTF NPAS2 LPP UNC5C IMMP2L CUX1 BICD1 EGR1 RNF213 HSPH1 TPM4 GREM2 FRMD4A ACTG1 MSI2 CADM2 NREP PLAT INTS6 RPL23 MACF1 VIM HNRNPA2B1
PALM2AKAP2 EXOC4 ASPH RAD51B TPT1 ST6GALNAC3 SYT1 PDLIM5 FERMT2 CDH13 MYO1E ATXN1 AKAP12 ROBO2 BMPR2 CACNA2D1 HSPD1 FNDC3A CANX RIGI LIMCH1 MAPK10 SLITRK6 RPL37A EFNA5
KLHL13 GLCCI1 DNM3 PBX1 COL4A5 RPS12 AUTS2 PDZRN3 ADAMTS1 RPTOR N4BP2L2 THBS1 LRP1B MAML2 AHR DNAJA1 CNTN4 SMURF2 RPL35A ARID1B TCF12 DACH2 PACS1 DNAH14 UBAP2

Decreased expression (100):
ZNF292, FAM13A, GOLGA4, HELZ, OGA, NPEPPS, WDR45B, IGF2, GAPDH, FNBP1, SCN9A, USP3, MAP1B, NCOR2, TENT5A, HIF1A, MDM2, NDRG1, RBPJ, RNF145, DDX1, RTN4, CD36, PHIP, REV3L,
EYA1, MIS18BP1, ESYT2, CHD1, UBA6, TNKS, FOXO3, PDK3, NBAS, GPCPD1, CASC3, SREBF2, HAS2, RBM25, CDC27, RARA, ACBD3, PFKFB4, RUNX1T1, DENND4C, G2E3, CD55, NUP58, SH3BP5, EGLN1,
GNG2, KMT2E, TAF1D, USP9Y, RNMT, RB1CC1, SUCO, IARS1, MARCHF6, CDON, SETD5, USPL1, NEK7, RAB6A, PPM1D, MINDY2, KMT2C, KCTD3, GARS1, BHLHE40, PCTP, PRPF8, DISP1, BRWD1, PDPK1,
ZNF148, CKAP5, ELP2, DHX15, PRTG, ZNF654, PDS5B, SLMAP, YEATS2, DSCAM, PIK3C2A, MAP3K1, WDR43, SRP54, SH3PXD2B, TOB1, NKTR, NAMPT, MLLT10, MXI1, PPP2R2A, WSB1, MINDY3, RFX7, MICU3
